Gene list: BRD-K93443135_6-(3,5-dimethylisoxazol-4-yl)quinazolin-4(3H)-one 0033-034_A375_24.0_h_10.0_um
Species: Homo sapiens
Database: Harmonizome dataset LINCS L1000 CMAP Signatures of Differentially Expressed Genes for Small Molecules
Set type: small molecule perturbation
Association: gene-small molecule associations by differential expression of gene following small molecule perturbation
Measurement: gene expression by L1000 assay

Increased expression (55):
1060P11.3, ACSM3, ACTA1, ADIRF, ALCAM, ALOX5, APBB2, APMAP, APP, ARMCX1, ARMCX2, BMP4, CAMK2N1, CAV1, CDH11, CHAC1, CHI3L1, CKAP4, CLGN, CXCL1, CXCL8, EEF1A2, FADS1, FST, GALNT7,
H2AC6, H2BC5, HMGCR, IGFBP2, IMPDH2, KRT15, LAMP2, LPCAT1, LY75, MYO6, NEB, PRR7, PTN, RBP1, RFC5, SAMD4A, SCG5, SH3BGRL, SNX7, ST6GALNAC5, STC2, STEAP1, TCEAL9, TIPARP, TMSB15A,
TNFAIP6, TTN, TUBA1A, VEGFA, YBX3

Decreased expression (29):
RBPMS, DYNLT3, CEACAM6, ALDH1A1, HOXB6, S100A10, SPR, ELK3, FABP5, SPINK1, HLA-DQA1, TYMP, E2F2, TIMP3, HOXB2, TLR4, DMD, COL4A2, NR2F6, COL4A1, LGALS2, ENPP2, CLTB, EPB41L3, S100A2,
JADE2, BACE2, CD36, RASA4
